Organism: Homo sapiens
Source: Harmonizome dataset CMAP Signatures of Differentially Expressed Genes for Small Molecules
Set type: small molecule perturbation
Association: gene-small molecule associations by differential expression of gene following small molecule perturbation
Measurement: gene expression by microarray

Increased expression (98):
- ZNF230 (zinc finger protein 230)
- PADI3 (peptidyl arginine deiminase 3)
- LIMA1 (LIM domain and actin binding 1)
- ZER1 (zyg-11 related cell cycle regulator)
- TXNIP (thioredoxin interacting protein)
- SH3GL3 (SH3 domain containing GRB2 like 3, endophilin A3)
- ACSBG1 (acyl-CoA synthetase bubblegum family member 1)
- AKAP12 (A-kinase anchoring protein 12)
- CYP46A1 (cytochrome P450 family 46 subfamily A member 1)
- HOXA1 (homeobox A1)
- HIC2 (HIC ZBTB transcriptional repressor 2)
- ELOVL4 (ELOVL fatty acid elongase 4)
- SORBS1 (sorbin and SH3 domain containing 1)
- TNS1 (tensin 1)
- EPOR (erythropoietin receptor)
- DHRS2 (dehydrogenase/reductase 2)
- CXCR4 (C-X-C motif chemokine receptor 4)
- ZDHHC11 (zDHHC palmitoyltransferase 11)
- SLC1A1 (solute carrier family 1 member 1)
- EFNB3 (ephrin B3)
- STXBP1 (syntaxin binding protein 1)
- OPTN (optineurin)
- FKBP1B (FKBP prolyl isomerase 1B)
- PCDH1 (protocadherin 1)
- CEP112 (centrosomal protein 112)
- DPYSL4 (dihydropyrimidinase like 4)
- LYST (lysosomal trafficking regulator)
- GLRX (glutaredoxin)
- PDE4DIP (phosphodiesterase 4D interacting protein)
- HYAL1 (hyaluronidase 1)
- ARMCX2 (armadillo repeat containing X-linked 2)
- ADM (adrenomedullin)
- KIF5C (kinesin family member 5C)
- SOAT1 (sterol O-acyltransferase 1)
- RPS6KA2 (ribosomal protein S6 kinase A2)
- SPEG (striated muscle enriched protein kinase)
- DLX2 (distal-less homeobox 2)
- IFI6 (interferon alpha inducible protein 6)
- HEY1 (hes related family bHLH transcription factor with YRPW motif 1)
- SERPINI1 (serpin family I member 1)
- RGL1 (ral guanine nucleotide dissociation stimulator like 1)
- ZCCHC24 (zinc finger CCHC-type containing 24)
- PSMB9 (proteasome 20S subunit beta 9)
- NDRG4 (NDRG family member 4)
- GEM (GTP binding protein overexpressed in skeletal muscle)
- CLGN (calmegin)
- GLDC (glycine decarboxylase)
- ITM2C (integral membrane protein 2C)
- SERPINB5 (serpin family B member 5)
- RAI2 (retinoic acid induced 2)
- CXADR (CXADR cell adhesion molecule)
- SLC17A7 (solute carrier family 17 member 7)
- PLK3 (polo like kinase 3)
- RASGRP2 (RAS guanyl releasing protein 2)
- PTCH1 (patched 1)
- MUC3B (mucin 3B, cell surface associated)
- STON1 (stonin 1)
- CORO1A (coronin 1A)
- SERPINB9 (serpin family B member 9)
- WSCD1 (WSC domain sialate O sulfotransferase 1)
- RRAGD (Ras related GTP binding D)
- MAPRE2 (microtubule associated protein RP/EB family member 2)
- FYN (FYN proto-oncogene, Src family tyrosine kinase)
- SELENOP (selenoprotein P)
- CA5B (carbonic anhydrase 5B)
- SYT11 (synaptotagmin 11)
- ULBP2 (UL16 binding protein 2)
- NXN (nucleoredoxin)
- MAST3 (microtubule associated serine/threonine kinase 3)
- TUBA4A (tubulin alpha 4a)
- AHNAK2 (AHNAK nucleoprotein 2)
- EFNA3 (ephrin A3)
- PRPH (peripherin)
- ZNF204P (zinc finger protein 204, pseudogene)
- RUNDC3B (RUN domain containing 3B)
- TBXA2R (thromboxane A2 receptor)
- MMD (monocyte to macrophage differentiation associated)
- RNASE4 (ribonuclease A family member 4)
- MAP1B (microtubule associated protein 1B)
- DNAJC12 (DnaJ heat shock protein family (Hsp40) member C12)
- H1-0 (H1.0 linker histone)
- LMBR1L (limb development membrane protein 1 like)
- GRK5 (G protein-coupled receptor kinase 5)
- SFXN3 (sideroflexin 3)
- MANBA (mannosidase beta)
- NME5 (NME/NM23 family member 5)
- WHRN (whirlin)
- SIRT4 (sirtuin 4)
- ARNT (aryl hydrocarbon receptor nuclear translocator)
- TENT5C (terminal nucleotidyltransferase 5C)
- GCHFR (GTP cyclohydrolase I feedback regulator)
- SYNE3 (spectrin repeat containing nuclear envelope family member 3)
- FSCN1 (fascin actin-bundling protein 1)
- STX2 (syntaxin 2)
- CDKN2D (cyclin dependent kinase inhibitor 2D)
- SLC30A3 (solute carrier family 30 member 3)
- SAT1 (spermidine/spermine N1-acetyltransferase 1)
- MAP1A (microtubule associated protein 1A)

Decreased expression (99):
ABCA11P, ACKR3, ADCY7, ADNP, ARHGEF16, BATF, BRINP3, C1orf159, CBFA2T3, CCND1, CHCHD3, CHRM3, CNGB3, CTPS1, CYP20A1, ERMAP, ESRP2, FJX1, GABPB1, GTF2IRD1, HIRIP3, IL15RA, INHBB, IRS1, IRX4,
IRX5, ITPKB, KAT2A, KCNF1, KCTD15, KDM8, KEAP1, KLHL27, LMNB1, LRRC61, LUC7L2, LY6G5C, MAP3K6, MCM9, MEPCE, METTL1, METTL8, MINDY1, MSL1, NR1H2, NSMAF, NUAK1, PACS1, PCNT, PGP,
PHC1, PISD, POGK, POLR3B, PPAN, PPRC1, PRR7, PTDSS2, PUS1, RASGRP1, SCRN1, SEMA4A, SEMA4C, SGCG, SH2D4A, SLC12A8, SLC29A2, SLC35H1, SLC6A14, SMG5, SMYD5, SPAG7, SREK1, ST6GALNAC2, STAG3L4,
STC2, TARP, TCTN1, TLCD3A, TMEM62, TRIB3, TRIM8, TRMT2A, TRMU, TSKU, UBE2Z, UBTF, UBXN8, URGCP, VPS33A, WARS2, XBP1, ZBED1, ZFHX3, ZHX2, ZIC1, ZNF692, ZNF768, ZNHIT2

Gene list: trichostatin A-6454
